# Ikbkb KO mouse GSE30049 sample 2245

Organism: Mus musculus
Source: Enrichr library Gene Perturbations from GEO
Set type: genes differentially expressed after knockdown, knockout, mutation or overexpression of the named gene
Resource: http://www.ncbi.nlm.nih.gov/geo/

Up-regulated or higher (320):
Tnfrsf11b, Cacna2d1, Smoc2, Cpeb1, Cpe, Pcdhb17, Ddx3y, Prnp, Npas2, Sertad4, Adgrl4, Mapk12, Ngf, Bhlhe41, Gatm, Zcchc3, Sulf2, Gli3, Stc2, Serpinb9e, Grb14, Pyroxd2, Igfbp3, Jph1, Il33,
Samd12, Ttc6, Fzd3, Mmp14, Ecm1, Adgrg6, Glp1r, Zc3h12b, Peg10, Hs6st2, Chst15, Cubn, Kcnf1, Erc2, Adcy1, Cd109, Rims2, Serpinh1, Nox4, Flnc, Ednra, Rnf144b, Zbtb10, B3gnt3, Slc24a3,
Dusp4, Ppp1r9a, Masp1, Piezo2, Repin1, Nbea, Cdh10, Nxpe4, Osr1, Akr1c12, Angptl2, Bmp7, Dtna, Kdm5d, Scin, Pdgfd, Runx3, Slc39a10, Mboat2, Ldah, Prl2c5, 4930555G01Rik, Tuft1, Ppp3ca, Palld,
Inhba, Ephb6, Pde8a, Sgce, Meis2, Eif2s3y, Jcad, Mirlet7c-1, Zfp709, Macroh2a2, Vnn1, Mafb, Slc16a13, Wtip, Slc7a2, Gata4, Hspb1, Lifr, Praf2, Six1, Slc14a1, Or8b53, Plcg2, Nbl1, Cxcl12,
Scrn1, Zfp345, Mertk, Rasgef1b, Fzd6, Pdk4, Tspan12, Tbx15, Uty, Sugct, Rtl8a, Klra6, Elfn1, Idua, Nradd, Pde3b, Sema3b, Bend7, Adam3, Slc35f2, Serpinb6b, Tmem260, Klra19, Npr3, Thbs1,
Ccn3, Abtb2, Sytl2, Faxc, Zfp182, Stac, Adamtsl3, Ahnak2, Arsj, Cdh2, Fkbp7, Greb1, Plin4, Krt7, Eda2r, Cacna2d3, Fzd8, Mir181b-2, Adgrl1, Slco2a1, Wdr45, P3h3, Mgll, Dpysl3, Vill,
Srgap1, Plcb4, Pitx1, Gad2, Gjc1, Gpc6, Scel, Abca1, Gm14305, Atoh8, Sema5a, Pak3, Tcp11l1, Crnde, Slc38a1, Hexa, Cln3, Sgcb, Ndn, Lepr, Nrg1, Bag3, Prune2, Serpinb9b, Gm14434,
2310007H11Rik, Nrep, Sprr1a, G730007D18Rik, Zfp532, Dlx1, Slc22a17, St3gal4, A4galt, Ptk7, Aspa, Taf9b, Cd302, Pard6g, Tpm1, Esrp2, Meis1, Serpinb9, Trim12a, Tmeff1, Chic1, 4930486L24Rik, Edil3, Prex2, Kazald1,
Cntln, Zfp951, Rorb, Rcn1, Scamp5, Sox2, Slc7a7, Fkbp10, Sox11, Nrp1, Ifit3, Bhlhb9, Auts2, Plcd1, Pate14, Sdc3, Foxa1, Zfp125, Tmprss11f, Bend6, Serpinb9g, Adgrg3, Prrx1, Megf10, Scn5a,
Nceh1, Gm14430, Stk39, Bach2, Calhm5, Fgfr1, Man1c1, Lpcat2, Sgk1, Potefam3a, Ranbp17, Itpripl2, Dlx2, Prl2c3, Igsf11, Chrna1, Mapkapk3, Adgrl3, Wnt10b, Rcan2, Npr2, Pitpnm3, Dennd2a, Gulp1, Isyna1,
C1qtnf1, Socs2, 9330132A10Rik, Mcub, Apcdd1, Elmod1, Adam12, Tead2, Apbb1ip, Lrrc8c, Slc9a7, Gramd1a, Wnt5a, Arap3, Galc, Srgap3, Ttc9, Bmyc, Gfra1, Adgrl2, Hey1, Lmo1, Cpne8, Mmp15, Lrig3,
Tmem150a, Micu2, Fscn1, Htr2a, Cfap20dc, Serpinb8, Prrg4, Cxcl15, Dok6, Gm10404, Mir99a, Arhgap32, Kirrel3, Sigirr, Ptprg, Bgn, Ptpn14, Ghr, Fgfrl1, Akr1c13, Aff3, Ephb3, Jam2, Lgr6, Sox12,
Crlf1, Colec12, Apobr, Gm14288, Layn, Timp3, Sspn, Selp, Itgb4, Ang, Cracdl, Ccdc80, Sp8, Sema3a, Veph1, Capn11, Synpo, Sorcs2, AA388235, Pcdhb19

Down-regulated or lower (280):
Cideb, Igf2bp1, H60a, Sel1l3, Pilrb2, Agmo, Htra3, Tmtc2, Slco4a1, Mall, Tjp3, Il22ra1, Tmem176a, Rgs2, Bcl2l15, Aim2, Pilrb1, Or8b9, Muc1, Ccl20, Irs1, Tnip3, Pklr, Sting1, Celsr1,
Grb7, Casp4, Slc39a4, Igf2bp2, Pm20d1, D030025P21Rik, Neurl1b, Tgm2, Mrc1, Selenom, Sprr2e, Pilra, Cmbl, Zfp618, Itga1, Krt20, Mmp13, Ephx2, Hells, Serpinb5, Tonsl, Krt23, Cp, Cfap69, Cxcl16,
Syt14, Lsr, Acan, Tnfaip2, Rad54l, Lrrc75a, Ly6c1, Il17re, Edn1, Rasgrp3, Lcn2, Vsig1, Cfb, Akr1c14, Myrf, Psca, Ffar4, Kcnd1, Slfn2, Oasl1, Ddah1, Wdr54, Mpzl2, Alpl, Mkx,
Fancb, A730020M07Rik, Nos2, Vav3, Xist, 5830417I10Rik, Tfcp2l1, Tcim, Cxxc4, Mcm3, Angpt1, Spry3, 4933431E20Rik, Sprr2h, Dio3, Serpinb7, Hpse, Slc25a13, Lgals6, Prnd, Pik3r5, Sod3, Cldn2, Pla1a, Tlcd4,
Sim2, Plac8, Cdh17, Pdx1, Slc7a11, Tmem37, Xpnpep2, Zfp605, Il13ra2, C1s2, AW112010, Orm3, Evc2, Prim1, Pola1, Mtbp, Prcp, Idi1, H1f1, 2610034B04Rik, Ccl7, Adgrg7, Rbpms, Padi2, Zfp991,
2610524H06Rik, Enpp4, Radx, Ifitm3, Prss35, Rbp2, Dna2, Trim46, Exo1, Tmigd1, Ston2, Clca2, Lpar4, Fbln1, Ly6a, Misp, Ca12, Ltbp2, Trim30a, Rbp4, Rspo3, Ptprb, Crip1, Stard4, 3110053B16Rik,
Gsdmd, Myo15b, Myo1b, Slc17a4, Rnf43, Spry1, Cldn6, Csrp2, Wnt7b, Gca, Slc43a3, F3, Cyp51, Anks4b, C1ra, Syt13, Slf1, Tnfrsf1b, Myo1d, Tnxb, P2ry10b, Aldh1a1, Selenop, Klhl13, Slco3a1,
Nt5e, Enah, Ror1, Eif4e3, Ripk3, C1s1, Slc40a1, Dscc1, Upk1b, Galnt3, Mthfd2, Papss2, Ca2, Kcne3, Pdgfb, F2rl1, Psat1, Ifi47, P2ry6, Bicc1, Ucp2, Cxcl5, Spats2l, Mme, Hs3st1,
Nuak2, Il36a, Aldh1l1, Cdc42ep3, Nadk2, Pola2, Bnc1, Sema4f, Smpd3, Casp1, Atad2, Cd14, Lpcat4, CLCA4, Cybb, F730043M19Rik, Scara3, Raph1, Plekha6, Pde9a, Mcm4, Mab21l4, Urah, Rorc, C1rb,
Trps1, Atp10d, Csf2, Slc67a1, Gnai1, Stra6, Gjb5, Plet1, Olfml3, Epas1, Hhip, Tmem97, Gcnt3, C3, Mt2, Evc, Itga2, Nr1h5, Ccl2, Pawr, Nrp2, Mctp1, Ctsh, Sema4a, Sycp1,
Notch1, Egln3, Fcrl1, Trf, Dcbld1, Tfrc, Tmem176b, Hnf4a, Ceacam1, Calml4, Birc3, Cxcl3, Clca1, Tmem45a, Gabrp, Lgals2, Rps6ka1, H2-Q5, Axin2, H60b, Apob, Ehf, Orc1, Dlx4, Pkhd1,
Sult2b1, Snord118, Dtx4, Lbp, Nlrc4

Study: GSE30049
